PARK2 OE human GSE29494 sample 82
Homo sapiens, Enrichr library Gene Perturbations from GEO

Study: GSE29494
Set type: genes differentially expressed after knockdown, knockout, mutation or overexpression of the named gene
Resource: http://www.ncbi.nlm.nih.gov/geo/

Up-regulated or higher (266):
ABCC2, ACO1, ADAM10, ADAM9, ADGRG1, ADRM1, AHCYL1, AHR, AKR1B1, AKR1C3, ALCAM, ANXA1, ANXA2, ANXA2P2, AP2B1, AQP9, ARHGAP21, ASAH1, ATP1A1, ATP5F1A, ATP6V1A, BCL2L1, BLK, BMI1, BNIP3L,
C1S, C3, CAPRIN1, CARS2, CAST, CCNI, CCT7, CD44, CD63, CD68, CHI3L1, CHP1, CLMP, CLTC, CMAS, CMTM7, CNOT7, COPA, COPB1, COPB2, COPZ2, CSF1, CTSA, CTSD, CTSL,
CYP1B1, DARS1, DCBLD2, DDX1, DDX3X, DNAJC3, DOCK10, DPYSL2, DSE, E2F7, EEF1G, EFTUD2, EIF4G1, EIF4G2, EIF5AL1, ELOVL1, EPAS1, EREG, ERGIC3, ERLIN1, FBN1, FBXO32, FN1, FTH1, FUCA2,
G6PD, GABARAP, GAPDH, GARS1, GBE1, GCLC, GDI2, GFPT1, GLUD2, GNAQ, GPC6, GPI, HADHA, HIF1A, HK2, HLA-DPA1, HLA-DRA, HLA-DRB4, HMOX1, HSP90AB1, HSPA5, HSPA8, HSPB8, HTRA1, IARS1,
IDH1, IDH3A, IFI30, IFITM10, IL13RA2, IPO5, IPO7, ITGA3, KDELR2, KIF5B, KPNB1, KYNU, LDHB, LMAN1, LOXL2, LRPPRC, M6PR, MAGED1, MGST1, MIR198, MLF2, MLLT11, MMP3, MRPL37, MRPL45,
MRPL51, MT1F, MT1X, MTDH, MXRA8, NARS1, NBPF1, NBPF14, NCAPD2, NCKAP1, NDRG1, NDUFB9, NOMO2, NPEPPS, NPLOC4, NQO1, NRAS, NRDC, NSF, ODC1, P4HB, PABPC1, PAFAH1B1, PDIA3, PDIA3P1,
PDIA6, PEA15, PFN1P2, PFN2, PGM1, PITRM1, PKM, PLAAT3, PLOD2, POLDIP2, PPIB, PPP2R1A, PRDX5, PRKN, PRPF8, PSMA1, PSMB2, PSMB3, PSMB4, PSMB6, PSMB7, PSMC5, PSMD1, PSMD11, PSMD2,
PSMD3, PSME3, PTGR1, PTPN11, RAB10, RAB1A, RAB27B, RAB7A, RCN1, RNA18S5, RNA28S5, RND3, RPL11, RPL13A, RPL19, RPL27, RPLP1, RPLP2, RPS15A, RPS2, RPS20, RPS27, RPS27A, RPS3, RPS9,
RPSA, RPSAP19, RSL1D1, S100A10, S100A11, S100A16, SDCBP, SEC22B, SEC61A1, SERINC3, SERPINB7, SH3KBP1, SLC16A6, SLC20A1, SLC38A1, SLC38A2, SLC71A1, SLC7A11, SNORD3D, SPTBN1, SQSTM1, SSR2, STAT1, STC1, STIP1,
SURF4, SYT11, TAB2, TAF10, TALDO1, TFDP1, TFPI2, TFRC, TGM2, TIMP4, TJP2, TKT, TM9SF2, TM9SF3, TMBIM1, TMEM59, TMTC1, TNFRSF21, TPI1, TRIM16L, TRIP12, TRMT112, TUBG1, TUSC3, TXN,
TXNRD1, UBAP1, UBB, UBQLN1, UCHL3, VAT1, VCP, VMP1, WIPI1, XPO1, XPO6, YME1L1, YWHAE, YWHAQ, ZBTB38, ZNF765

Down-regulated or lower (334):
AARS1, ACO2, ACTA2, ACTB, ACTG1, ACTN1, ACTN4, ACTR3, ADAMTS1, AHNAK2, ALYREF, ANP32AP1, ANTXR2, ANXA5, APBB2, APEX1, ARF6, ARL4C, ARPC1A, ARPC3, ARRDC3, ATP6V0E1, ATP6V1D, BAALC, BCAT1,
BDKRB1, BEX1, BEX3, BLVRA, BMS1P20, C11orf58, C12orf75, CALD1, CAPG, CAPNS1, CASP6, CBFB, CBX5, CCN3, CCND1, CCT5, CCT6A, CD59, CD99, CDC42SE2, CDCA4, CDKN3, CENPK, CENPN, CEP170,
CHCHD2, CHCHD3, CIRBP, CISD2, CLIC1, CNIH3, CNN2, COL1A1, COL1A2, COL6A1, COL6A2, COL6A3, COPS6, CORO1C, COX16, CPEB2, CSNK1A1, CSTB, CTBP1, CTSK, CYB5B, DAD1, DDX41, DHFR, DHRS7,
DLD, DUSP6, DYNC1LI2, ECH1, EDIL3, EIF2B2, EIF2S1, EIF3D, EIF3K, EIF3L, EIF4H, EIF6, ENO1, ERH, EZH2, EZR, FAM180A, FAM3C, FERMT2, FHL2, FIBP, FLNA, FOXG1, FUS, FUT8,
G3BP1, GALNT6, GEM, GFPT2, GJA1, GNPDA1, GPNMB, GUCD1, GUSBP1, GUSBP15, GUSBP2, GUSBP9, H1-4, H1-5, H2AC18, H2AC20, H2AC21, H2AC7, H2AZ1, H2BC12L, H2BC14, H2BC9, H3C11, H3C13, H3C2,
H3P6, H4C13, H4C3, HAS2, HJURP, HLA-A, HLA-B, HLA-C, HLA-J, HMGB1, HMGB2, HMGN2, HNRNPA0, HNRNPA1L2, HNRNPA1P10, HNRNPA1P33, HNRNPA1P6, HNRNPA3, HNRNPAB, HNRNPD, HNRNPH1, HNRNPK, HNRNPM, HSP90B1, HSPA9,
HSPB1, INSIG1, IRX3, ITGA2, ITGA5, ITGB1, IVNS1ABP, KDR, KLHL5, LAMB1, LAMC1, LARS1, LCP1, LGALS1, LIMA1, LIMK1, LIMS3-LOC440895, LINC01551, LMBR1, LOX, LPP, LRFN5, MAPKAP1, MAPRE1, MCFD2,
MCM3, MCM5, MCM6, MCM7, MDH2, METTL3, MIF, MMP2, MPHOSPH6, MRFAP1, MTHFD1, MTPN, MYH9, MYL6, NACA, NAP1L1, NCAPG, NCAPG2, NDUFA5, NDUFS5, NDUFV1, NEDD8, NEMP1, NETO2, NFKBIA,
NIBAN1, NIP7, NOP58, NPC2, NRN1, NSA2, NT5E, NUDT21, NUP205, NUP93, NUTF2, OXCT1, PABPN1, PALMD, PAX8-AS1, PDIA4, PDLIM5, PHLDA1, PITPNB, PJA2, PLAU, PLAUR, PLCG2, PLTP, PNN,
PNP, POGLUT2, POLD2, PPIAL4C, PPP2CA, PRDX6, PRIM1, PRMT5, PRNP, PRPF40A, PSMA6, PSMC1, PSMD7, PSME2, PTBP1, PTMA, PTN, PTTG1, PURB, RAB31, RACK1, RANBP1, RASA1, RBFOX2, RBX1,
RFC2, RFC3, RN7SK, RN7SL1, RPL14, RPL3, RPL36AL, RPL9, RPPH1, RPS14, RTCB, RTRAF, SDHA, SDHAP2, SEM1, SEMA3A, SERPINE1, SERPINE2, SF3B3, SFXN1, SH3RF2, SLC25A5, SLC43A3, SLC7A8, SLFN5,
SLIRP, SMA4, SMG1P1, SMG1P2, SMG1P3, SMG1P5, SNAI2, SNORA70, SNORA73A, SNORD76, SNORD95, SNX6, SOAT1, SP140, SPARC, SPDL1, SPOCD1, SPP1, SRGN, SRPX, SRSF5, SSBP1, STK17A, STK17B, STRIP2,
STYX, SUB1, SUPT16H, SYPL1, TACC3, TDP1, TECR, TIMP1, TM4SF19, TMED10, TMED2, TMEM209, TMX1, TNC, TNPO3, TPP1, TRA2B, TSPAN13, TUBB, TXNIP, UBE2K, UBE2L3, USP53, VCAN, VCL,
VEGFA, VRK1, WDHD1, WDR1, WSB2, XRCC6, YWHAH, ZNF512, ZYX
